Gene list: Bisoprolol (hemifumarate)_SW1417
Species: Homo sapiens
Database: Harmonizome dataset Tahoe Therapeutics Tahoe 100M Perturbation Atlas
Description: Bisoprolol (hemifumarate) perturbation in SW1417 cell line (Tahoe Therapeutics)
Set type: drug perturbation
Association: gene-drug perturbation associations by differential expression of gene following drug perturbation
Measurement: gene expression by RNA-seq

Increased expression (100):
- GPRC5A (G protein-coupled receptor class C group 5 member A)
- HSP90AA1 (heat shock protein 90 alpha family class A member 1)
- GAPDH (glyceraldehyde-3-phosphate dehydrogenase)
- HSP90AB1 (heat shock protein 90 alpha family class B member 1)
- RPLP2 (ribosomal protein lateral stalk subunit P2)
- PKM (pyruvate kinase M1/2)
- S100A10 (S100 calcium binding protein A10)
- CTNNB1 (catenin beta 1)
- POTEF (POTE ankyrin domain family member F)
- XPO1 (exportin 1)
- RPS23 (ribosomal protein S23)
- RPL28 (ribosomal protein L28)
- RPS25 (ribosomal protein S25)
- SLC2A3 (solute carrier family 2 member 3)
- RPL35A (ribosomal protein L35a)
- ELF3 (E74 like ETS transcription factor 3)
- RPL7A (ribosomal protein L7a)
- HSPA8 (heat shock protein family A (Hsp70) member 8)
- RPS13 (ribosomal protein S13)
- FLNA (filamin A)
- TEAD1 (TEA domain transcription factor 1)
- CST3 (cystatin C)
- RPS11 (ribosomal protein S11)
- CD46 (CD46 molecule)
- POLR2A (RNA polymerase II subunit A)
- CD47 (CD47 molecule)
- PFN1 (profilin 1)
- CCNL1 (cyclin L1)
- KRT8 (keratin 8)
- TXNIP (thioredoxin interacting protein)
- PNISR (PNN interacting serine and arginine rich protein)
- RPL15 (ribosomal protein L15)
- FOSL1 (FOS like 1, AP-1 transcription factor subunit)
- RIOK3 (RIO kinase 3)
- S100A9 (S100 calcium binding protein A9)
- ATP5MG (ATP synthase membrane subunit g)
- CALR (calreticulin)
- MT2A (metallothionein 2A)
- LENG8 (leukocyte receptor cluster member 8)
- RPL36A (ribosomal protein L36a)
- RPL8 (ribosomal protein L8)
- ATP5F1B (ATP synthase F1 subunit beta)
- MNAT1 (MNAT1 component of CDK activating kinase)
- RPS15 (ribosomal protein S15)
- HNRNPDL (heterogeneous nuclear ribonucleoprotein D like)
- PDIA3 (protein disulfide isomerase family A member 3)
- HNRNPH1 (heterogeneous nuclear ribonucleoprotein H1)
- ERO1A (endoplasmic reticulum oxidoreductase 1 alpha)
- CCND1 (cyclin D1)
- EEF2 (eukaryotic translation elongation factor 2)
- PSMA7 (proteasome 20S subunit alpha 7)
- RTN4 (reticulon 4)
- CDK2AP2 (cyclin dependent kinase 2 associated protein 2)
- PHIP (PHIP subunit of CUL4-Ring ligase complex)
- EEF1A1 (eukaryotic translation elongation factor 1 alpha 1)
- MAP3K2 (mitogen-activated protein kinase kinase kinase 2)
- HIPK3 (homeodomain interacting protein kinase 3)
- PERP (p53 apoptosis effector related to PMP22)
- CTSA (cathepsin A)
- POLR2L (RNA polymerase II, I and III subunit L)
- VGF (VGF nerve growth factor inducible)
- UBE2B (ubiquitin conjugating enzyme E2 B)
- ZFP36 (ZFP36 zinc finger CCCH-type)
- RPS24 (ribosomal protein S24)
- NONO (non-POU domain containing octamer binding)
- HOXB9 (homeobox B9)
- ESYT2 (extended synaptotagmin 2)
- CLDN4 (claudin 4)
- HMGA1 (high mobility group AT-hook 1)
- SUCO (SUN domain containing ossification factor)
- WWOX (WW domain containing oxidoreductase)
- SCARB2 (scavenger receptor class B member 2)
- BCL9L (BCL9 like)
- RHOA (ras homolog family member A)
- SLK (STE20 like kinase)
- MBNL1 (muscleblind like splicing regulator 1)
- LRRFIP2 (LRR binding FLII interacting protein 2)
- TPM3 (tropomyosin 3)
- TOP2A (DNA topoisomerase II alpha)
- RBP1 (retinol binding protein 1)
- PTBP3 (polypyrimidine tract binding protein 3)
- CEMIP (cell migration inducing hyaluronidase 1)
- PCBP2 (poly(rC) binding protein 2)
- IFI27 (interferon alpha inducible protein 27)
- RPS16 (ribosomal protein S16)
- TMEM259 (transmembrane protein 259)
- PCDH1 (protocadherin 1)
- TFG (trafficking from ER to golgi regulator)
- KRT19 (keratin 19)
- UGCG (UDP-glucose ceramide glucosyltransferase)
- RPLP0 (ribosomal protein lateral stalk subunit P0)
- SEMA3B (semaphorin 3B)
- UBXN2A (UBX domain protein 2A)
- TBL1XR1 (TBL1X/Y related 1)
- VIM (vimentin)
- HOXB3 (homeobox B3)
- DNAJB1 (DnaJ heat shock protein family (Hsp40) member B1)
- FHIP1A (FHF complex subunit HOOK interacting protein 1A)
- HACD3 (3-hydroxyacyl-CoA dehydratase 3)
- SF3B2 (splicing factor 3b subunit 2)

Decreased expression (100):
- FTH1 (ferritin heavy chain 1)
- FTL (ferritin light chain)
- DCBLD2 (discoidin, CUB and LCCL domain containing 2)
- NCEH1 (neutral cholesterol ester hydrolase 1)
- PTMA (prothymosin alpha)
- PTPRN2 (protein tyrosine phosphatase receptor type N2)
- AGAP1 (ArfGAP with GTPase domain, ankyrin repeat and PH domain 1)
- SLC38A1 (solute carrier family 38 member 1)
- NFAT5 (nuclear factor of activated T cells 5)
- RBM39 (RNA binding motif protein 39)
- RAB7A (RAB7A, member RAS oncogene family)
- GNAS (GNAS complex locus)
- SMURF2 (SMAD specific E3 ubiquitin protein ligase 2)
- LOC112694756 (uncharaterized LOC112694756)
- MAML2 (mastermind like transcriptional coactivator 2)
- IFRD1 (interferon related developmental regulator 1)
- ANKHD1 (ankyrin repeat and KH domain containing 1)
- SLC20A2 (solute carrier family 20 member 2)
- EHBP1 (EH domain binding protein 1)
- MGAT5 (alpha-1,6-mannosylglycoprotein 6-beta-N-acetylglucosaminyltransferase)
- CDK13 (cyclin dependent kinase 13)
- CUX1 (cut like homeobox 1)
- TAF1D (TATA-box binding protein associated factor, RNA polymerase I subunit D)
- NEBL (nebulette)
- CD55 (CD55 molecule (Cromer blood group))
- MYO1E (myosin IE)
- IARS1 (isoleucyl-tRNA synthetase 1)
- GOLGA4 (golgin A4)
- ZBTB38 (zinc finger and BTB domain containing 38)
- EGR1 (early growth response 1)
- UBE2E2 (ubiquitin conjugating enzyme E2 E2)
- CSNK1A1 (casein kinase 1 alpha 1)
- CTBP2 (C-terminal binding protein 2)
- PPDPF (pancreatic progenitor cell differentiation and proliferation factor)
- TGFA (transforming growth factor alpha)
- HSPA5 (heat shock protein family A (Hsp70) member 5)
- OXSR1 (oxidative stress responsive kinase 1)
- PTPRK (protein tyrosine phosphatase receptor type K)
- PLSCR1 (phospholipid scramblase 1)
- RPL34 (ribosomal protein L34)
- RAD21 (RAD21 cohesin complex component)
- ZC3HAV1 (zinc finger CCCH-type containing, antiviral 1)
- ARHGAP5 (Rho GTPase activating protein 5)
- ADAM19 (ADAM metallopeptidase domain 19)
- GULP1 (GULP PTB domain containing engulfment adaptor 1)
- SNTB1 (syntrophin beta 1)
- TTC3 (tetratricopeptide repeat domain 3)
- SPAG9 (sperm associated antigen 9)
- ATP1A4 (ATPase Na+/K+ transporting subunit alpha 4)
- SMAD2 (SMAD family member 2)
- EIF3H (eukaryotic translation initiation factor 3 subunit H)
- HNRNPU (heterogeneous nuclear ribonucleoprotein U)
- ROCK2 (Rho associated coiled-coil containing protein kinase 2)
- DLG1 (discs large MAGUK scaffold protein 1)
- EXOC4 (exocyst complex component 4)
- CDC42BPA (CDC42 binding protein kinase alpha)
- NFIA (nuclear factor I A)
- AFDN (afadin, adherens junction formation factor)
- CD2AP (CD2 associated protein)
- RABGEF1 (RAB guanine nucleotide exchange factor 1)
- LAMA4 (laminin subunit alpha 4)
- PMEPA1 (prostate transmembrane protein, androgen induced 1)
- VTI1A (vesicle transport through interaction with t-SNAREs 1A)
- CANX (calnexin)
- ARID4B (AT-rich interaction domain 4B)
- FNBP4 (formin binding protein 4)
- BIRC6 (baculoviral IAP repeat containing 6)
- KCNH8 (potassium voltage-gated channel subfamily H member 8)
- TAX1BP1 (Tax1 binding protein 1)
- GCC2 (GRIP and coiled-coil domain containing 2)
- EXT1 (exostosin glycosyltransferase 1)
- BCL2L1 (BCL2 like 1)
- LRPPRC (leucine rich pentatricopeptide repeat containing)
- NCOA3 (nuclear receptor coactivator 3)
- COPB1 (coat protein complex I subunit beta 1)
- SND1 (staphylococcal nuclease and tudor domain containing 1)
- H1-0 (H1.0 linker histone)
- ETV6 (ETS variant transcription factor 6)
- ARL6IP1 (ARL6 interacting reticulophagy regulator 1)
- EIF4A2 (eukaryotic translation initiation factor 4A2)
- FBXW7 (F-box and WD repeat domain containing 7)
- GPHN (gephyrin)
- NIPBL (NIPBL cohesin loading factor)
- TRPS1 (transcriptional repressor GATA binding 1)
- EPS8 (EGFR pathway substrate 8, signaling adaptor)
- CALU (calumenin)
- PPARD (peroxisome proliferator activated receptor delta)
- CARS1 (cysteinyl-tRNA synthetase 1)
- TRIO (trio Rho guanine nucleotide exchange factor)
- ERBIN (erbb2 interacting protein)
- KIAA0232 (KIAA0232)
- CBFA2T2 (CBFA2/RUNX1 partner transcriptional co-repressor 2)
- MKLN1 (muskelin 1)
- GOLGB1 (golgin B1)
- GMDS (GDP-mannose 4,6-dehydratase)
- TJP1 (tight junction protein 1)
- PPP6R3 (protein phosphatase 6 regulatory subunit 3)
- SAMD4A (sterile alpha motif domain containing 4A)
- NABP1 (nucleic acid binding protein 1)
- GARS1 (glycyl-tRNA synthetase 1)
